LJP005 MCF10A 3H-dovitinib-10
Homo sapiens, Enrichr library LINCS L1000 Chem Pert

Set type: genes differentially expressed after treatment with a drug or compound
Resource: https://clue.io/

Up-regulated or higher (61):
- ACKR3 (atypical chemokine receptor 3)
- ADH1B (alcohol dehydrogenase 1B (class I), beta polypeptide)
- ATF3 (activating transcription factor 3)
- BHLHE40 (basic helix-loop-helix family member e40)
- BIRC3 (baculoviral IAP repeat containing 3)
- BTG3 (BTG anti-proliferation factor 3)
- CCL18 (C-C motif chemokine ligand 18)
- CCL20 (C-C motif chemokine ligand 20)
- CD36 (CD36 molecule (CD36 blood group))
- CD52 (CD52 molecule)
- CD55 (CD55 molecule (Cromer blood group))
- CD9 (CD9 molecule)
- CDKN1A (cyclin dependent kinase inhibitor 1A)
- CHPT1 (choline phosphotransferase 1)
- CSTB (cystatin B)
- CXCL1 (C-X-C motif chemokine ligand 1)
- CXCL2 (C-X-C motif chemokine ligand 2)
- CXCL3 (C-X-C motif chemokine ligand 3)
- CXCL5 (C-X-C motif chemokine ligand 5)
- CXCL6 (C-X-C motif chemokine ligand 6)
- CXCL8 (C-X-C motif chemokine ligand 8)
- ECM1 (extracellular matrix protein 1)
- ETS2 (ETS proto-oncogene 2, transcription factor)
- GDF15 (growth differentiation factor 15)
- HMGCS1 (3-hydroxy-3-methylglutaryl-CoA synthase 1)
- ICAM1 (intercellular adhesion molecule 1)
- IDI1 (isopentenyl-diphosphate delta isomerase 1)
- IFI27 (interferon alpha inducible protein 27)
- IGHM (immunoglobulin heavy constant mu)
- IL1B (interleukin 1 beta)
- IL6 (interleukin 6)
- INSIG1 (insulin induced gene 1)
- KLF4 (KLF transcription factor 4)
- LGALS4 (galectin 4)
- LTB (lymphotoxin beta)
- MAF (MAF bZIP transcription factor)
- MAFF (MAF bZIP transcription factor F)
- MAP7 (microtubule associated protein 7)
- NFKBIA (NFKB inhibitor alpha)
- NR4A1 (nuclear receptor subfamily 4 group A member 1)
- NR4A3 (nuclear receptor subfamily 4 group A member 3)
- NTRK2 (neurotrophic receptor tyrosine kinase 2)
- PI3 (peptidase inhibitor 3)
- REG1A (regenerating family member 1 alpha)
- RELB (RELB proto-oncogene, NF-kB subunit)
- RGS2 (regulator of G protein signaling 2)
- ROBO1 (roundabout guidance receptor 1)
- SDCBP (syndecan binding protein)
- SELE (selectin E)
- SESN1 (sestrin 1)
- SGK1 (serum/glucocorticoid regulated kinase 1)
- SOD2 (superoxide dismutase 2)
- TBC1D9 (TBC1 domain family member 9)
- TCF4 (transcription factor 4)
- TFAP2B (transcription factor AP-2 beta)
- TFF3 (trefoil factor 3)
- TNFAIP3 (TNF alpha induced protein 3)
- TNFAIP6 (TNF alpha induced protein 6)
- TNIP1 (TNFAIP3 interacting protein 1)
- TRIM22 (tripartite motif containing 22)
- TSPAN8 (tetraspanin 8)

Down-regulated or lower (29):
- GABRP (gamma-aminobutyric acid type A receptor subunit pi)
- DDIT4 (DNA damage inducible transcript 4)
- CLEC11A (C-type lectin domain containing 11A)
- LMO2 (LIM domain only 2)
- SERPINA1 (serpin family A member 1)
- TXNIP (thioredoxin interacting protein)
- SERPINE1 (serpin family E member 1)
- MYC (MYC proto-oncogene, bHLH transcription factor)
- AMIGO2 (adhesion molecule with Ig like domain 2)
- DEPP1 (DEPP autophagy regulator 1)
- ENPP2 (ectonucleotide pyrophosphatase/phosphodiesterase 2)
- CP (ceruloplasmin)
- HSPA1A (heat shock protein family A (Hsp70) member 1A)
- MAT2A (methionine adenosyltransferase 2A)
- PROM1 (prominin 1)
- SCG5 (secretogranin V)
- MMP7 (matrix metallopeptidase 7)
- TGFBI (transforming growth factor beta induced)
- ATAD2 (ATPase family AAA domain containing 2)
- KRT23 (keratin 23)
- CCNF (cyclin F)
- CRYBG1 (crystallin beta-gamma domain containing 1)
- HMGA2 (high mobility group AT-hook 2)
- HSPA8 (heat shock protein family A (Hsp70) member 8)
- EIF5 (eukaryotic translation initiation factor 5)
- MAP1B (microtubule associated protein 1B)
- PLEKHM1 (pleckstrin homology and RUN domain containing M1)
- DKK1 (dickkopf Wnt signaling pathway inhibitor 1)
- LY6E (lymphocyte antigen 6 family member E)
